Organism: Homo sapiens
Source: Harmonizome dataset LINCS L1000 CMAP Signatures of Differentially Expressed Genes for Small Molecules
Set type: small molecule perturbation
Association: gene-small molecule associations by differential expression of gene following small molecule perturbation
Measurement: gene expression by L1000 assay

Increased expression (44):
- 1060P11.3
- A2M (alpha-2-macroglobulin)
- ADAMDEC1 (ADAM like decysin 1)
- ADH1B (alcohol dehydrogenase 1B (class I), beta polypeptide)
- AKR1C1 (aldo-keto reductase family 1 member C1)
- ALB (albumin)
- APOB (apolipoprotein B)
- ATF3 (activating transcription factor 3)
- BEX4 (brain expressed X-linked 4)
- BPHL (biphenyl hydrolase like)
- BTG2 (BTG anti-proliferation factor 2)
- CLC (Charcot-Leyden crystal galectin)
- CLCA1 (chloride channel accessory 1)
- CXCR4 (C-X-C motif chemokine receptor 4)
- ENC1 (ectodermal-neural cortex 1)
- FABP1 (fatty acid binding protein 1)
- FILIP1L (filamin A interacting protein 1 like)
- GNA15 (G protein subunit alpha 15)
- GREM1 (gremlin 1, DAN family BMP antagonist)
- GSE1 (Gse1 coiled-coil protein)
- H3C10 (H3 clustered histone 10)
- IL17RB (interleukin 17 receptor B)
- JCHAIN (joining chain of multimeric IgA and IgM)
- LPAR6 (lysophosphatidic acid receptor 6)
- MMP1 (matrix metallopeptidase 1)
- MMP7 (matrix metallopeptidase 7)
- OLFM4 (olfactomedin 4)
- PCK1 (phosphoenolpyruvate carboxykinase 1)
- PLCB1 (phospholipase C beta 1)
- RARRES2 (retinoic acid receptor responder 2)
- RCAN2 (regulator of calcineurin 2)
- RGCC (regulator of cell cycle)
- RNF128 (ring finger protein 128)
- S100A8 (S100 calcium binding protein A8)
- S100A9 (S100 calcium binding protein A9)
- SERPINF1 (serpin family F member 1)
- SOX17 (SRY-box transcription factor 17)
- SPINK1 (serine peptidase inhibitor Kazal type 1)
- SPON1 (spondin 1)
- SPRY1 (sprouty RTK signaling antagonist 1)
- THBS1 (thrombospondin 1)
- TPSAB1 (tryptase alpha/beta 1)
- TPSB2 (tryptase beta 2)
- YWHAE (tyrosine 3-monooxygenase/tryptophan 5-monooxygenase activation protein epsilon)

Decreased expression (16):
GPRC5A, HMGCS1, RET, FSTL1, TNFRSF10B, VCL, CCND1, YME1L1, NOLC1, PRDX2, TNC, MRPS16, TSPAN3, IGFBP4, PRDX1, TCN1

Gene set: BRD-A43640821_-666_A375_6.0_h_10.0_um
